MTA1
Homo sapiens, Harmonizome dataset CM4AI KOLF21J CRISPRi Gene Perturbation Atlas

metastasis associated 1. This gene encodes a protein that was identified in a screen for genes expressed in metastatic cells, specifically, mammary adenocarcinoma cell lines. Expression of this gene has been correlated with the metastatic potential of at least two types of carcinomas although it is also expressed in many normal tissues. The role it plays in metastasis is unclear. It was initially thought to be the 70kD component of a nucleosome remodeling deacetylase complex, NuRD, but it is more likely that this component is a different but very similar protein. These two proteins are so closely related, though, that they share the same types of domains. These domains include two DNA binding domains, a dimerization domain, and a domain commonly found in proteins that methylate DNA. The profile and activity of this gene product suggest that it is involved in regulating transcription and that this may be accomplished by chromatin remodeling. Two transcript variants encoding different isoforms have been found for this gene. [provided by RefSeq, Feb 2011] (NCBI Entrez Gene Database, 9112)

Set type: gene perturbation
Association: gene-gene perturbation associations by differential expression of gene A following perturbation of gene B
Measurement: gene expression by RNA-seq

Increased expression (199):
CCDC170, SMIM36, CACNG1, C9orf152, KLK11, ACER1, GHRH, C3orf22, ARMCX5-GPRASP2, GOLGA6L4, LOX, GPR12, FGF7, ANKRD62, DNAI7, TMEM272, SLC36A2, LGALS12, BCL2L15, FOLR1, TBX15, SLC25A41, EPPIN, GLUD2, HCRTR1,
CCDC116, UCN, SOX1, PLIN1, SPAM1, ZACN, CDH5, CTRC, PAX8, LBX2, SPINK13, OR5V1, C8orf74, MAGED4, TMEM121, EDDM3B, OR1L8, GJB5, PCDH8, RGL4, BIRC3, TRIM77, ASB10, SIGLEC1, PAX6,
IL2RG, WEE2, DPF3, UGT2A1, CLEC6A, ABCA9, MYL10, HTRA4, VGLL2, LTB4R2, GBP4, FYB1, TMEM275, MYOCOS, H2BW2, MINDY4B, H4C12, EXOC1L, ZC3H11C, FAM90A12, DYNAP, OR10AG1, HHEX, ATP13A5, OR5H2,
SECTM1, NKX2-6, CFAP99, CLDN2, ZSWIM2, MAG, MSX2, SLAMF1, TBX3, VCX3B, BLNK, TIMD4, TAS1R1, PLEK2, SPMAP1, CNGB1, MBOAT4, ALAS2, DES, KRT17, CMTM5, DMTN, CD177, PIP, ZNF534,
NPAS4, GLT6D1, CYP2C19, OR14A16, AQP1, NAT16, CCL24, RSAD2, SERPINB11, CASQ2, C1orf105, EFCC1, RGS4, HAND2, DLX6, FBXO40, CCL15, ALDH3B2, SPO11, CYP2A6, OR11L1, CLRN2, VNN2, BTNL2, ZBED6,
RTN4RL1, FCAR, IL2RA, CYP4B1, DSPP, MMRN1, RP1, ZNF648, IRX5, PASD1, BTBD16, SPNS3, ADRA1B, C5orf46, SP5, MPP4, C4BPA, PPP1R3G, LVRN, SPEG, STXBP5, SERTM1, DPM3, FAM110D, CISH,
YJU2, CASP9, HCRT, RHOQ, CPHXL2, DDX4, AP1M1, LMAN2L, TMOD2, ANKRD53, EGFL6, MT1G, RGS11, CFAP54, PLB1, PPFIA4, PSEN1, ARHGAP28, ELK3, ENSA, TMEM209, HEG1, MYCT1, COPG1, ELAVL4,
FHL1, KCTD12, MT1H, NPIPB8, CCSAP, BMP8A, RPS6KA5, CLPTM1L, ZNF66, IFT46, C1QTNF6, ZNF563, SERP1, ASNSD1, PDE4D, KCTD6, ITPR1, THADA, CPNE4, CD276, SOX4, LUC7L, MICAL1, NID2

Decreased expression (104):
- RHCE (Rh blood group CcEe antigens)
- TNMD (tenomodulin)
- ADH6 (alcohol dehydrogenase 6 (class V))
- VWC2 (von Willebrand factor C domain containing 2)
- TBC1D26 (TBC1 domain family member 26)
- CFAP53 (cilia and flagella associated protein 53)
- GPAT2 (glycerol-3-phosphate acyltransferase 2, mitochondrial)
- OC90 (otoconin 90)
- SLC22A13 (solute carrier family 22 member 13)
- RAD9B (RAD9 checkpoint clamp component B)
- ALDH1A1 (aldehyde dehydrogenase 1 family member A1)
- PITX2 (paired like homeodomain 2)
- ICAM4 (intercellular adhesion molecule 4 (Landsteiner-Wiener blood group))
- TRPM1 (transient receptor potential cation channel subfamily M member 1)
- PIK3R6 (phosphoinositide-3-kinase regulatory subunit 6)
- IL17B (interleukin 17B)
- RNF112 (ring finger protein 112)
- AMIGO1 (adhesion molecule with Ig like domain 1)
- CD19 (CD19 molecule)
- SLC17A6 (solute carrier family 17 member 6)
- ACTN3 (actinin alpha 3)
- DEFB131B (defensin beta 131B)
- TCAP (titin-cap)
- IP6K3 (inositol hexakisphosphate kinase 3)
- PRSS38 (serine protease 38)
- ST6GALNAC2 (ST6 N-acetylgalactosaminide alpha-2,6-sialyltransferase 2)
- GRIN3A (glutamate ionotropic receptor NMDA type subunit 3A)
- LY6K (lymphocyte antigen 6 family member K)
- SLC11A1 (solute carrier family 11 member 1)
- IMPG1 (interphotoreceptor matrix proteoglycan 1)
- ADTRP (androgen dependent TFPI regulating protein)
- OVOL3 (ovo like zinc finger 3)
- GABRB2 (gamma-aminobutyric acid type A receptor subunit beta2)
- PADI4 (peptidyl arginine deiminase 4)
- ACKR4 (atypical chemokine receptor 4)
- SCML2 (Scm polycomb group protein like 2)
- LRRC51 (leucine rich repeat containing 51)
- IFT70B (intraflagellar transport 70B)
- FRZB (frizzled related protein)
- NHLH2 (nescient helix-loop-helix 2)
- SYT13 (synaptotagmin 13)
- ZNF75A (zinc finger protein 75A)
- SLC6A9 (solute carrier family 6 member 9)
- ANO9 (anoctamin 9)
- FRAS1 (Fraser extracellular matrix complex subunit 1)
- SLC35F5 (solute carrier family 35 member F5)
- FAM156A (family with sequence similarity 156 member A)
- HSD17B11 (hydroxysteroid 17-beta dehydrogenase 11)
- G0S2 (G0/G1 switch 2)
- PSD4 (pleckstrin and Sec7 domain containing 4)
- TP53TG5 (TP53 target 5)
- CMTM1 (CKLF like MARVEL transmembrane domain containing 1)
- G2E3 (G2/M-phase specific E3 ubiquitin protein ligase)
- UCHL1 (ubiquitin C-terminal hydrolase L1)
- ANGEL2 (angel homolog 2)
- XKR6 (XK related 6)
- ZNF500 (zinc finger protein 500)
- PDIA6 (protein disulfide isomerase family A member 6)
- SDHA (succinate dehydrogenase complex flavoprotein subunit A)
- SMCO2 (single-pass membrane protein with coiled-coil domains 2)
- PRIM1 (DNA primase subunit 1)
- NXN (nucleoredoxin)
- MMUT (methylmalonyl-CoA mutase)
- ZNF20 (zinc finger protein 20)
- KIAA1328 (KIAA1328)
- ZNF77 (zinc finger protein 77)
- MAGI1 (membrane associated guanylate kinase, WW and PDZ domain containing 1)
- GAGE10 (G antigen 10)
- PCNX1 (pecanex 1)
- NFKBIL1 (NFKB inhibitor like 1)
- WLS (Wnt ligand secretion mediator)
- TRAPPC2B (trafficking protein particle complex subunit 2B)
- SSC5D (scavenger receptor cysteine rich family member with 5 domains)
- U2AF1 (U2 small nuclear RNA auxiliary factor 1)
- MMD2 (monocyte to macrophage differentiation associated 2)
- HCST (hematopoietic cell signal transducer)
- GUCY2D (guanylate cyclase 2D, retinal)
- RAPSN (receptor associated protein of the synapse)
- CYP27B1 (cytochrome P450 family 27 subfamily B member 1)
- CEP295 (centrosomal protein 295)
- PTPN4 (protein tyrosine phosphatase non-receptor type 4)
- MTA1 (metastasis associated 1)
- HES4 (hes family bHLH transcription factor 4)
- LHFPL3 (LHFPL tetraspan subfamily member 3)
- RARRES2 (retinoic acid receptor responder 2)
- RAB9A (RAB9A, member RAS oncogene family)
- COX14 (cytochrome c oxidase assembly factor COX14)
- C5orf22 (chromosome 5 open reading frame 22)
- LRRC4C (leucine rich repeat containing 4C)
- CARD14 (caspase recruitment domain family member 14)
- TRIB3 (tribbles pseudokinase 3)
- ZNF570 (zinc finger protein 570)
- FAM133B (family with sequence similarity 133 member B)
- DCTN2 (dynactin subunit 2)
- IFRD2 (interferon related developmental regulator 2)
- ZNF485 (zinc finger protein 485)
- AFG1L (AFG1 like ATPase)
- GAS2 (growth arrest specific 2)
- PPP2R1A (protein phosphatase 2 scaffold subunit Aalpha)
- TAF5L (TATA-box binding protein associated factor 5 like)
- RPRD1B (regulation of nuclear pre-mRNA domain containing 1B)
- LPIN2 (lipin 2)
- LDB1 (LIM domain binding 1)
- CLIP1 (CAP-Gly domain containing linker protein 1)
